Organism: Homo sapiens
Source: Enrichr library LINCS L1000 Chem Pert
Set type: genes differentially expressed after treatment with a drug or compound
Resource: https://clue.io/

Up-regulated or higher (53):
MYO6, IL7R, MAP2K3, CA1, UAP1, SELENBP1, SRPX, TNFAIP6, NR4A2, RNF11, ABCC4, NUP58, INPP1, AUTS2, IER2, MFAP5, ALDH1A3, KLF10, CD59, DUSP6, LAMA4, IL6R, MMP9, SGCB, GSPT1,
IFI16, IER3, EMP1, EGR2, RCAN1, TOP1, ITGB5, ID3, SERPING1, XIST, SLC5A3, TGFBR2, RPS6KA1, NRP1, EGR3, SCP2, SYBU, LEF1, TNPO1, CD81, GLRX, NR4A3, EGR1, USP7, ADA,
TOMM34, BTG3, DNTT

Down-regulated or lower (59):
- UCP2 (uncoupling protein 2)
- GPC3 (glypican 3)
- FGFR3 (fibroblast growth factor receptor 3)
- SPINK2 (serine peptidase inhibitor Kazal type 2)
- BEX1 (brain expressed X-linked 1)
- LCN2 (lipocalin 2)
- CHN2 (chimerin 2)
- AKR7A2 (aldo-keto reductase family 7 member A2)
- SLC27A2 (solute carrier family 27 member 2)
- ARFIP2 (ARF interacting protein 2)
- S100P (S100 calcium binding protein P)
- KLK11 (kallikrein related peptidase 11)
- DHRS2 (dehydrogenase/reductase 2)
- RELN (reelin)
- DDX17 (DEAD-box helicase 17)
- AFP (alpha fetoprotein)
- NEB (nebulin)
- SEL1L3 (SEL1L family member 3)
- CEBPA (CCAAT enhancer binding protein alpha)
- FADS1 (fatty acid desaturase 1)
- RARRES2 (retinoic acid receptor responder 2)
- GPM6A (glycoprotein M6A)
- TF (transferrin)
- EPHX1 (epoxide hydrolase 1)
- IPO13 (importin 13)
- NIPSNAP1 (nipsnap homolog 1)
- APOC1 (apolipoprotein C1)
- FGFR4 (fibroblast growth factor receptor 4)
- MYCL (MYCL proto-oncogene, bHLH transcription factor)
- CFB (complement factor B)
- PPIF (peptidylprolyl isomerase F)
- COL9A2 (collagen type IX alpha 2 chain)
- COL1A2 (collagen type I alpha 2 chain)
- CES1 (carboxylesterase 1)
- BHLHE41 (basic helix-loop-helix family member e41)
- TST (thiosulfate sulfurtransferase)
- APOA2 (apolipoprotein A2)
- CPS1 (carbamoyl-phosphate synthase 1)
- SERPINA1 (serpin family A member 1)
- PROM1 (prominin 1)
- AHSG (alpha 2-HS glycoprotein)
- DACH1 (dachshund family transcription factor 1)
- KDM5D (lysine demethylase 5D)
- SULT1C2 (sulfotransferase family 1C member 2)
- DLK1 (delta like non-canonical Notch ligand 1)
- BEX3 (brain expressed X-linked 3)
- CLGN (calmegin)
- ERBB2 (erb-b2 receptor tyrosine kinase 2)
- CBS (cystathionine beta-synthase)
- SPINK1 (serine peptidase inhibitor Kazal type 1)
- TCEAL9 (transcription elongation factor A like 9)
- EFS (embryonal Fyn-associated substrate)
- OXA1L (OXA1L mitochondrial inner membrane insertase)
- SCD (stearoyl-CoA desaturase)
- GATM (glycine amidinotransferase)
- ABCB6 (ATP binding cassette subfamily B member 6 (LAN blood group))
- LGALS3BP (galectin 3 binding protein)
- CES2 (carboxylesterase 2)
- KCNMA1 (potassium calcium-activated channel subfamily M alpha 1)

Set: LJP007 HEPG2 24H-DCC-2036-0.37
